4-Chloroaniline-75 mg/kg in CMC-Rat-Kidney-5d
Rattus norvegicus, Enrichr library DrugMatrix

Set type: genes differentially expressed in rat or human cells and tissues after a compound
Resource: https://ntp.niehs.nih.gov/drugmatrix/

Up-regulated or higher (297):
Adss2, Eef1b2, Tgm2, Etf1, Ankrd37, Tbca, Itprid2, Rraga, Card19, Cxcl10, Arl6ip5, Rps8, Tpt1, Cyb5a, Ppfia4, Bbs2, Ccn2, Prodh1, Cdh1, Coprs, Retsat, Fgl2, Arfgap3, Ak4, Jade1,
Ctsl, Khk, Rhoa, Minpp1, Ccdc47, Tpm4, RT1-Da, Lyplal1, Wdfy1, Gsta3, Nit1, Ube2j2, Tnfsf12, Ldhal1, Cipc, Tceal8, Txnip, Baiap2, Psmb4, Rps3a, Acsl4, Sod2, Arl8b, Ppp2ca, C1qb,
Psma4, Dsp, Plekhb2, B3GNT1, Wbp2, Rarres2, Tmbim6, Clp1, Tpm2, Prdx1, Gars1, Stat3, Slco1a8, Kmo, Plpp2, Tacr1, F5, Mgp, Gpm6a, Pacsin2, Epcam, LOC690109, Pkp2, Acta2, Cp,
Ccng1, Tubb4b, Rapgef5, Manf, Bzw1, Slc22a12, Mif, Rps17, Gc, Macrod1, Ndfip1, Akap17a, Sdcbp, Arf4, Ptpn11, Hadh, Prph, Zbtb7a, Slc37a4, Alas2, Ephx1, Arid2, Psmd4, Ppcs, Rps11,
Rbm17, Galm, Tmcc2, Bsg, Gstt3, Slc25a33, Nr1d2, Nat8f3, Lgals3, Popdc2, Fkbp5, Rbbp7, Wdr1, Cstb, Pnpla2, Rpsa, Cxcl11, Plac8, Dnaja2, Sertad1, Dcn, Ctsf, Hibadh, Ybx3, Bach1,
Lcn2, Oser1, Mrps30, Fhl1, Cib1, Mkrn1, Ivns1abp, Larp4b, Ldhb, Cnot8, Klf9, Hprt1, Fam76a, Acsm2, Lrrfip1, Hmga2, Cdip1, Wdr12, Upp1, Mat2b, Gstp1, Ube2z, Pecr, Nedd4l, Smagp,
Itgav, Rab5a, Nop53, Snx5, Ube2b, Isyna1, Pbld1, Fth1, Wnk4, Mrps14, Tsen34, Atp6v1c1, Tns1, Vmp1, G6pc1, Gclm, Atp6ap2, Mtmr11, Rbm8a, Kcna2, Zeb1, Alox15, Zc3h15-ps3, Rnps1, Hspa8,
Eps8, Tnfrsf12a, Cpt1a, Gclc, Hnrnpa1, Mrps18b, Cisd1, Apoe, Dnajb9, Cldn3, Tsc22d3, Rad23b, G3bp2, Psmd13, Rpl23, Hmgn1, Sec11a, Cryz, Usp2, Dst, Smim14, Ubqln1, Pex11a, Pck1, Cyp4a8,
Pcbp1, Cldn7, Tmem150a, Rhoc, Cert1, Aadat, Pmvk, C1qc, Emc3, Chmp5, Bcas2, Hmox1, Kctd1, Tagln2, Rps20, Dstn, Canx, Dnttip2, Cd74, Gdf15, Rab5if, Wbp1l, Ggh, Eif3g, Pxmp2,
Zwint, Clta, Aldh6a1, Rnf10, Btf3, Ldha, Gnpnat1, LOC120102456, Acadl, Srsf5, Pxmp4, Pyroxd2, Fbxo9, Decr1, Mrpl43, Grhpr, Mcl1, Atp2b1, Pttg1ip, Selenbp1, Cdc50a, RT1-DMb, Csrp1, Comt, Nupr1,
LOC685548, Dab2ip, Akr1b15, Use1, Fst, LOC302085, Smad4, Folr1, Msrb1, Glul, Sult1c2a, Rnf5, Slc4a4, Tomm20, HIST1H4B, Hnrnpf, Lsm14a, Rnf181, Ugdh, Tsc22d4, Nr0b2, Cul3, Acox1, Rhog, Ctnnal1,
Acaa1b, Psma6, Bpgm, Slc2a1, Spsb1, Ltap1, Rpp14, Palm2akap2, Gramd1b, Srxn1, Uhrf2, Anxa1, Akr7a3, Gda, Npm1, Umod, Tmem252, Etnk1, Eif5, Ephx2, Ppp3r1, Herpud1

Down-regulated or lower (303):
Psat1, Atp5pb, Defb1, Thap4, Pfdn5, Pitpnb, Pabir1, Rida, Galnt11, Churc1, Adprs, Ahcy, Thada, Jun, Slc22a1, Hsd11b2, Vdac2, Cggbp1, Dao, Dusp7, Samm50, Ehd1, Immt, Fbln5, Cwc27,
Chd4, Nedd8, Dram2, Cope, Naxe, Fn3k, Rpl39, Slc19a1, Nedd4, Vdr, Ak3, Slc7a12, Sdhb, Calm3, Ca3, Psmb3, Glmp, Uqcrh, Amacr, Mtarc2, Lage3, Hspe1, Pnp, Capn15, Mrps23,
Plpp3, Shmt2, Ndufb10, Mpst, Txndc15, Fuom, Bmal1, Timm13, Prdx2, Aifm1, Srrm2, Atp5f1d, Lrp2, Park7, Igfbp5, Hbs1l, Tmem50a, Fabp4, Plpbp, Phpt1, Echdc2, Ccdc126, Ndufs7, Haao, Ctsh,
Mpc1, Cxcl12, Fbp1, Klk1b3, St6galnac3, Bend5, Pop5, Cd63, Pgk1, Id2, Map4k3, Faap24, Psmd2, Dio1, Ethe1, Igsf11, Camk2n1, Tfrc, Akt1, Man1c1, Marcks, Sparc, Snn, Nr2f2, Ndufv2,
Snx3, Ibsp, Rtl8a, Cyp2e1, Cotl1, Bola3, Ranbp1, LOC100910973, Cx3cl1, Vdac3, Ddit4l, Tpcn1, Cbs, Rap1gap, Fh, Cidea, Tmem14c, Atp1b1, Mrpl53, Cltrn, Macroh2a1, Sdhd, Gatm, Atp5mf, Pah,
Cmpk1, Vps29, Nid2, Bckdhb, Nit2, Crtap, Serp1, Pnrc1, Dlat, Mrfap1, Spp2, Dnpep, Psmb7, Calb1, Hadhb, Btg2, Rbp1, Selenop, Sostdc1, Mrpl15, Ciapin1, Dnaaf9, Znrf1, Acadm, Hao2,
Dpp4, RGD1564906, Ninj1, Pde6d, Espn, Mcrip2, Polr2g, Ddc, Polr2f, Actr10, Fmc1, Tmed7, Slc3a1, Cox7b, Kdelr2, Trim35, Selenof, Tmem141, Pccb, Lgals3bp, Tmem204, Crocc, Trappc2, S100a1, Nherf1,
Rnaset2, Plcg1, Dcxr, Ip6k1, Amfr, Atp5po, Inhbe, Smad5, Rps6, Nudt4, Pmpca, Eln, Dus1l, Swi5, Echs1, Ndrg1, Itm2c, Dhrs3, Timm17a, Rps19, Bri3, Glod5, LOC103690178, Mal2, Furin,
Pcolce, Acy1, Tmlhe, Nrep, Rack1, Xylb, Dapk1, Psme1, Tmem51, Skap2, Hnmt, Adora3, Slc16a1, Atp5mc2, Ankmy2, Lactb2, Zfp36l1, Miga2, Tmem223, Rps10, Cox5a, Zfp219, Coq3, Stmp1, Acp5,
Zfp36, Slc29a3, Prodh2, Nudt7, Pts, Atp5mc1, Slc45a3, Pgcka1, Apcs, Lrpap1, Lamtor1, Gsta2, Psph, Ndufb8, Ucp1, Pcca, H1f0, Snrnp27, Aspa, Tmem256, Slc25a3, Rps15, Mrpl28, Tmpo, Stt3b,
Sephs2, Pdcd6ip, S100a4, Hrg, Ankrd13c, Sert1, Col4a5, Cdo1, Anpep, Psmd11, Calm2, Cbx6, Nek7, Eef2, Cnpy3, Bola1, Hspa4, Ppp1cc, Marchf6, Acaa2, Slc25a30, PTHR1, Copz1, Tceal9, Urod,
Mrpl18, Cxxc5, G0s2, Pdia3, Iah1, Ghdc, Rpl6, Abhd14a, Rnpep, Npc2, Banf1, Dlc1, Osgin1, Gfm1, Gprc5c, Prkra, Ces1c, Gpx3, Smpd1, Tff3, Pklr, Txn1, Sgta, Prss8, Ppp1r1a,
Acly, Mcee, Cisd3
